Perturbed factor: ESR1 (DataSet_03_352)
Organism: Homo sapiens
Source: KnockTF
Method: differential expression after knockdown or knockout of a transcription factor or cofactor; direction is not given

Most changed genes, in the source's order (500):
APOBEC2, LDLRAD2, KCNU1, EGR4, RSPO2, CMTM2, PYDC1, CALCR, WNT16, ENPP6, KRTAP5-5, NRXN1, BIRC7, IQSEC3, OLFM4, PGLYRP2, ITGAD, INSL4, STMN4, GLYATL2, SCN9A, HAAO, NKG7, CD6, MIR128-1,
NPSR1, MOXD1, MIR298, MAB21L2, EYA1, NEFL, FCGR3B, APOA5, C7orf57, SAA1, DUOXA2, PTGIR, TMPRSS3, GNAT3, ESR1, CT62, CREB5, ASCL1, EGOT, MMP2, PBOV1, SERPINA12, ANGPTL3, BCHE, PKD1L1,
ECM1, MCAM, SNORD12C, CMA1, CDH2, HTR1F, KRT16P2, KRT82, SLC24A5, MSX2P1, CNTNAP5, CYP3A7, TMCO2, POU5F1P4, AGR3, RENBP, FAM131B, KRT17, SLC6A7, GLIPR1L1, HNRNPCL1, GPR55, PLAC8L1, STARD6, WIF1,
FLG2, PTPRZ1, CYP7A1, KRTAP5-11, UNC5D, CIDEB, ZFP57, GATA1, ATP12A, KRT20, NCF2, AQP7P3, CELF2, ARMS2, RORB, CD28, MIR2276, SNORA71D, SNCA, CDH16, CDRT15L2, BHMT2, CACNA2D1, OR1J1, TFF1,
SNORD37, THRSP, AMY1B, BNIPL, TSNAX-DISC1, GAP43, CHRNA6, DPYS, C10orf90, PLA2G1B, ANKRD30A, SLC10A4, KCNQ5, ABCD2, SNORA69, MT2A, ATP2B2, CCL22, ADAMTS8, ST6GALNAC3, FGF10, PNOC, PRDM14, UTS2R, RCAN2,
TP53INP1, SNORA38, SATL1, CDC42EP5, NKAIN4, IL5, TRHDE, RPTN, RXRG, MIR215, MIR601, WFDC5, RCN3, RBP4, TIPE2, CCDC152, DLK1, PRR18, PELI2, CDH22, SLA, CARD11, PRAMEF9, DYDC2, GAS2L2,
DGKK, ACTBL2, GLP2R, CPEB1, LGI2, NKX2-3, ZDHHC22, FAM171A1, MIR200C, CLEC1A, WFDC10A, MYBPH, KDR, GPR68, FAM74A4, AQP9, PLSCR2, MIR550A1, CCDC54, POM121L1P, RANBP3L, KCNQ3, NXPH2, UGT1A10, AMY1A,
AMY1C, LTB, MT1X, HORMAD1, KRT33A, SPMIP2, EDNRB, CPNE8, GRID1, RPL21P44, ARPP21, RUFY4, PTTG2, OCA2, NEUROD2, OSM, C4orf51, F13A1, BICC1, TAS2R3, TMEFF1, ALOXE3, ICOS, SNORD38A, IRF8,
SLC5A10, PMCHL1, SPACA5, RBP2, PSG11, FNDC7, PMCHL2, LUZP2, KRT16P3, MIR503, NKX1-2, CFHR5, PTCHD3, ADAMTS2, HVCN1, C9orf152, RERGL, LCE1B, MAGEA9B, HES5, TRPC3, F11, TRIM64, HAO1, LSAMP,
CDCP1, GABRQ, KCNJ13, AGPS, CLIC5, NAT8B, CEACAM5, RTP3, FOXE1, RTP4, CTSE, CRYM, SH3GL1P2, FRMD7, COLEC11, BRS3, MYCT1, SERPINA4, KRTAP5-7, HAMP, VCAM1, SOAT2, CAGE1, SLC7A8, SCGB3A1,
KLHL14, ZPLD1, CD1C, ARL1, FBN1, SNORD124, PPP1R16B, RFX4, ARG1, WIPF3, SLC5A12, PRSS21, SLC7A13, KRT32, FREM3, CLVS2, CXADRP3, EIF4E1B, WDR38, PNMA6A, SLC4A10, GLRA4, NXF5, TRIM43B, SMTNL1,
SOX21, DNER, RAG1, ITLN2, TREML2, TULP2, MAP6, MYO7B, NPTX1, DNASE1L3, TERC, ABCC13, KCNJ4, LYZL1, FBXL7, SCGB1D2, SNORD111, FUT5, TMEM119, SLC43A3, TRPC7, MMP21, RPL31P11, CACNG7, NOXO1,
XBP1, ADAD2, ZP1, NALCN, VTRNA1-1, SPMAP2, GAB3, HHLA2, VENTX, ACTG2, IL23R, MARCO, TMEM215, GH2, FER1L6, OMG, SLC35F3, HRNR, KCNE1, CLEC7A, GBP1, SH2D7, PRLH, SSTR4, CHSY3,
TBX5, GCM1, FSCN1, ERMN, TBX20, SNAP91, ZNF608, PGR, BCL11A, NPFFR2, MEPE, PRF1, SSX5, GJB4, SYNGR3, SLC17A8, GLIS1, MYOC, HOXD13, KLKP1, IGLL3P, BMP2, COX8C, LRRC4, CYTIP,
LOX, UMODL1, MIR4296, ITGAM, GJD4, SLC22A11, GRIN2B, HAVCR1, CPXM1, WDR49, SNORD1B, PDLIM3, KRT16, SP9, MUSK, KLK2, RPL13AP3, PTGDS, DNTT, FRMPD4, MIR3143, APOC2, HPGDS, PRAME, OXTR,
CD248, ALX4, ABCA12, CR2, GABRA3, USP26, SLC38A11, MIRLET7F1, FGF17, GNB3, CD8B, PATE3, ALOX15B, SNORA54, TBX15, OPRD1, GGTA1, GPR161, TEDDM1, NMUR1, UGT1A8, CCDC68, GRM8, KRT35, KRT37,
ZNF469, TRIM10, OIT3, KCNN4, SPRR1A, TRH, PAMR1, POU3F1, SLC25A27, CX3CL1, LTK, FGF2, ASB4, HS3ST6, TOP2A, PLXNC1, ZAR1L, SLC22A2, LIPM, COXFA4L3, LDHB, GLYATL1, GUCY1A2, TFF3, SPRR2B,
TLR4, GPR26, CIMAP1A, SLC15A5, MIR148B, PRSS41, PIK3R6, RHOXF2B, RHOXF2, ENDOU, PSG6, SULT2A1, CISH, PHOSPHO1, ITGA2B, SSTR3, DOK6, CELA2A, C4orf17, CNTN3, DDX4, MIR374B, DNAH7, ANKFN1, AADACL2,
SLC12A3, CYP4F22, SPINK7, ORC1, TMEM192, SRD5A2, MPP2, MLNR, NXF3, NEFH, TAS2R10, KLHDC7B, GRK1, DMRT1, PAPPA, SSX1, MIR141, LY6K, CTSW, AGPAT4, CHST4, SIM2, MIR3939, TGIF2LX, GNG2,
MYOM2, LMX1A, PLSCR4, F13B, TLL1, HTR4, EMX2, CNTN5, TRPC4, MYH6, ZPBP2, SNORD41, MYH2, DNAH11, GJA1, CDH6, GPR50, CADM2, NPY1R, SHC2, PRIMA1, REN, SERPINA9, HOXC6, IRX6
